Organism: Homo sapiens
Source: Enrichr library LINCS L1000 Chem Pert
Set type: genes differentially expressed after treatment with a drug or compound
Resource: https://clue.io/

Up-regulated or higher (20):
GALC, COL6A2, TXNIP, IGKC, TFPI, ABLIM1, GLUL, ADD3, CA2, PPP1R3C, SEL1L3, DCN, SPON2, CSF2RB, RPL38, COL5A2, S100P, MAPKAPK5, C1R, COL15A1

Down-regulated or lower (24):
- AKAP12 (A-kinase anchoring protein 12)
- ATF3 (activating transcription factor 3)
- CCL4 (C-C motif chemokine ligand 4)
- CD9 (CD9 molecule)
- CDC42EP3 (CDC42 effector protein 3)
- CYP4B1 (cytochrome P450 family 4 subfamily B member 1)
- DUSP2 (dual specificity phosphatase 2)
- DUSP4 (dual specificity phosphatase 4)
- DUSP5 (dual specificity phosphatase 5)
- EGR2 (early growth response 2)
- FOSB (FosB proto-oncogene, AP-1 transcription factor subunit)
- HBEGF (heparin binding EGF like growth factor)
- ITGA6 (integrin subunit alpha 6)
- JAG1 (jagged canonical Notch ligand 1)
- KRT15 (keratin 15)
- LAMB3 (laminin subunit beta 3)
- LIF (LIF interleukin 6 family cytokine)
- MCOLN1 (mucolipin TRP cation channel 1)
- PFKP (phosphofructokinase, platelet)
- PHLDA1 (pleckstrin homology like domain family A member 1)
- PHLDA2 (pleckstrin homology like domain family A member 2)
- RGS2 (regulator of G protein signaling 2)
- SLC2A3 (solute carrier family 2 member 3)
- TM4SF1 (transmembrane 4 L six family member 1)

Set: LJP006 BT20 3H-canertinib-0.12
